Organism: Homo sapiens
Source: Harmonizome dataset Tahoe Therapeutics Tahoe 100M Perturbation Atlas
Set type: drug perturbation
Association: gene-drug perturbation associations by differential expression of gene following drug perturbation
Measurement: gene expression by RNA-seq

Increased expression (100):
HSP90B1, HSP90AA1, HSP90AB1, SLC38A2, PKM, INTS6, FNDC3B, IGFBP3, HIVEP2, ZSWIM6, EEF2, ASPH, FMNL2, LDHA, MACF1, ENO1, HNRNPH1, GAPDH, HSPA8, SQSTM1, TPT1, GBE1, PRRC2C, POLR2A, CALR,
SPTAN1, RPS12, ABTB2, ERRFI1, APLP2, AGAP1, ATP2B1, ELL2, GOLGB1, KTN1, ABL2, RALY, FLNA, P4HA1, PPP6R3, CXCL8, BIRC3, PGK1, SRRM2, PALM2AKAP2, ANXA2, TBC1D8, SETX, HNRNPC, TTC17,
PCBP2, ANKRD11, USP34, DNAJC5, NFKBIA, ZNF638, PHF3, CAVIN1, SMYD3, GPBP1, SET, CPNE1, LOC102724023, ARIH1, AEBP2, HERC4, ERO1A, RPS3, CSNK1A1, EPAS1, FUS, SF3B1, HSPA9, BRD2, B2M,
CD55, SLC2A3, TUT7, IRF1, DYNC1H1, DNAJA1, KDM2A, TLE4, CALM2, FNIP1, GLS2, GPATCH2L, RBM25, RPL26, IMMP2L, UMAD1, LOC112694756, HMGA2, TAF15, HNRNPU, CDCP1, AKAP9, EIF4B, RPL37A, IER3

Decreased expression (100):
TMSB10, ANKRD28, ECT2, TGFBR2, RIGI, SMC4, UACA, DIAPH3, PTMA, CBFA2T2, TPX2, KIAA1328, TRPC4AP, ARHGEF28, PHF20, KLF7, REV3L, SREK1, IGF2, AP2B1, IFIH1, THSD4, TOP2A, DNER, CEP170,
ANLN, RABGAP1, PDSS2, HMGB1, RAB5A, VMP1, MAP4K4, NALCN, PALS1, RPS21, CBL, FAM3C, IFIT3, PAWR, ATF7IP, H1-0, HLA-B, CENPF, ZFAND6, NEDD4, ZMYND8, CEP95, RRBP1, SCLT1, RAD51B,
TRIM33, UBE2D2, TTK, TGFBR1, TM4SF1, FBXL2, IRF2BP2, ZNF438, KIF4A, ADNP, TERF2IP, BBX, RPL35A, JMJD1C, RPS28, SPDL1, APPBP2, MAP3K2, FANCI, MT2A, WDFY2, BUB1, CRBN, HILPDA, ECPAS,
SRPK2, ADGRG6, TAF1D, CNBP, TRAK1, SMAD5, CUL5, IGF2BP3, HMGB2, DYNLRB1, SSH2, WDFY3, S100A6, KHDRBS1, MARCHF7, ATXN1, DEK, BCL2L1, TXNIP, ZNF267, NAMPT, SUMF1, ZBTB10, CLEC2D, NRG1

Set: ERK5-IN-2_SW 1271
ERK5-IN-2 perturbation in SW 1271 cell line (Tahoe Therapeutics)
